# diethylstilbestrol DB00255 rat GSE4028 sample 2716

Organism: Rattus norvegicus
Source: Enrichr library Drug Perturbations from GEO
Set type: genes differentially expressed after treatment with a drug or compound
Resource: http://www.ncbi.nlm.nih.gov/geo/

Up-regulated or higher (226):
Aga, Aldh18a1, Aldh1l2, Alg5, App, Arf4, Arhgap24, Arl1, Asah1, Asic2, Ass1, Atf4, Atp1b3, Atp5f1e, Atp5mc1, Bag1, Bet1, Btg3, C1qa, C1qb, Ccng1, Cd63, Cdc50a, Cgref1, Chpf,
Clptm1l, Cmas, Cnpy2, Cope, Copz2, Cox14, Cox7a2l, Cpz, Creb3l1, Creld2, Ctss, Cyb561d2, Dap, Ddost, Dnajc3, Dusp1, Dusp26, Eef1a1, Eef1b2, Eef1g, Eef2, Elovl4, Emb, Erlec1, Fabp5,
Fkbp10, Fkbp11, Ftl1, G6pd, Gal, Galc, Galnt5, Gas5, Golm2, Gpx1, Gpx4, Gsto1, Guca2b, Hdlbp, Hsp90b1, Hypk, Ifi27l2a, Igfbp7, Ikbip, Impdh2, Ivns1abp, Kdelr2, Kdelr3, Klk1, Krtcap2,
Lman2, LOC100360491, LOC100363838, LOC100909539, LOC100910406, Zfas1, LOC100912996, LOC363306, LOC501091, Rpl37a-ps12, Rps2-ps42, LOC689723, Maged1, Manf, Mif, Mogs, mt-Co1, Mt1a, Mzb1, Ndufa1, Nme2, Nop56, Nppc, Nucb1, Nucb2,
Nudt7, Odc1, Olfm1, Olfml3, Ost4, Ostc, P3h3, P3h4, P4ha1, P4hb, Pabpc1, Pcolce, Pcsk6, Pdia6, Pigx, Plod3, Plp2, Plpp5, Prdx4, Ptprn, Pycr1, Rab3d, Rack1, Rcn1, Rcn3,
Reep5, Rell2, Dhrs7, C20h6orf89, Rheb, Rpl10a, Rpl11, Rpl12, Rpl14, Rpl15, Rpl17, Rpl18, Rpl18a, Rpl19, Rpl21, Rpl22, Rpl23, Rpl24, Rpl26, Rpl27a, Rpl29, Rpl31, Rpl32, Rpl35, Rpl36a,
Rpl39l1, Rpl4, Rpl5, Rpl6, Rpl7a, Rpl8, Rplp0, Rplp1, Rpn2, Rps10, Rps11, Rps12, Rps15, Rps15a, Rps16, Rps17, Rps18, Rps2, Rps20, Rps21, Rps23, Rps24, Rps25, Rps26, Rps27,
Rps27a, Rps28, Rps29, Rps3, Rps3a, Rps5, Rps6, Rps7, Rps9, Rpsa, Rrbp1, S100a10, S100g, Sar1a, Sdf4, Sec13, Sec61b, Sec61g, Selenom, Serf2, Serp1, Serpinf1, Slc1a5, Slc38a10, Slc50a1,
Smco4, Smpd1, Snrpb, Srpra, Ssr2, Ssr3, Ssr4, Tent5a, Tmed10, Tmed2, Tmed3, Tmed9, Tmem208, Tmem248, Tmem258, Tmem35a, Tmem45a, Tpt1, Tram1, Tspan13, Uba52, Ufm1, Vip, Vkorc1, Yif1a,
Giot1

Down-regulated or lower (374):
LOC100912727, Nnat, Skil, Calm1, Sod1, Uqcr11, S100a11, Tceal1, Tmx3, Serpina3c, Aldh1a1, Tsc22d3, Gdi1, HIAT1, Clu, Sri, Hmgb1-ps33, Wdr6, Nalcn, Vsnl1, Twsg1, Ddx5, Ube2e3, Bex1, Srsf5,
Hadhb, Atp1b1, Fshb, Hmgn1, Prkar2b, Ywhah, Gprasp1, Psmb4, Scoc, Mlf1, Ptges3, Prdx6, Slc22a17, Rcan2, Pdhb, mt-Co2, Clcn3, Itpr1, Tcp1, Tax1bp1, Sccpdh, Rad21, Ddx39b, Ube2e1, Rnf14,
Ndufb4, Cartpt, Scn7a, Epcam, Negr1, Scg2, Tspan3, Pcdhga1, Hspd1, Nrsn1, Tspan7, Clstn1, H3f3b, Akirin1, Nckap1, Elapor1, Spint2, Bex4, Dpysl2, Sdha, C1h11orf58, Prkar1a, Txn1, Rnf130, Atp5mc3,
Cga, Atp6v1h, Zfp637, Hmgcs1, Echdc1, Bmerb1, Tsen34, Lyz2, Capn6, Pcmtd2, Anp32a, Naxe, Tmsb4x, Serbp1, Ppp2cb, Nap1l5, Igfbp5, Rnh1, Ola1, Zwint, Psme2, Arln, Gprasp2, Snrnp27, Sumo2,
Oaz1, Arl6, Srp14, Zfr, Chmp5, Dynlt1, Tspan6, Ppia, Dcaf7, Ywhab, Usp35, Six6, Stmn1, H2az1, Rcn2, Caly, Ppp1cc, Cisd1, Smim48, Myl12a, Pdcd10, Ugp2, LOC102551114, Ifitm1, Pcdh18,
Tuba1c, Vps11, Nsg2, Mgp, Hsp90ab1, Psma5, Ywhae, Gabra1, Psmb2, Macroh2a1, Mgst1, Psmc2, Dbp, Snap25, Sdc2, Arf3, Pcnp, Uba2, Set, Btg1, Sdcbp, Zcchc12, Tusc3, Sytl4, Ctnnb1,
Sumo3, Alcam, Eno1, Ndufc2, Rab28, Psma6, Dnaja2, Pcp4, Rtn1, Sdhc, Tmsb15b2, Chchd2, Gulp1, Hbb-b1, Snx2, Lhb, Reck, Cul1, Pebp1, Hpf1, Rpl22l1, Cyb5a, Pgrmc1, Psma4, Fam216a,
Btf3, HBA1, Plat, Rnf115, Sec14l3, Cdo1, Resp18, Atp6v1f, Fbxo11, Dtd1, Pfkp, Psmd6, Septin7, Atp6ap2, Mtch1, Cd59b, Sptssa, Olfm3, Hnrnpk, Slf2, Prdx1, Mrfap1, Atp6v1c1, Psma1, Fundc1,
Pkm, Psma7, Pdcd5, Nucleolin, Gbe1, Fkbp3, Fbxo3, Pou1f1, Pitx2, Cnbp, Tm2d3, Aldh3a2, Mrpl41, Rnaset2, Prmt1, Hsd11b1, Fcf1, Dynlrb1, Vps35, Ids, Zdhhc20, Sumo1, Rab3b, Sf3b6, mt-Nd2,
Hexim1, Cct2, Slc25a4, Trim35, Cox8a, Stmn3, Tshb, Crip2, Psmb7, Vcp, Gcsh, Scg5, Pja2, Atp6v0e1, Nptn, Atp5f1a, Eno3, Mtmr6, Atp5f1c, Bpnt1, Maoa, Hacd3, Ndn, Six1, Klhl7,
Pcna, LOC678880, Fmnl2, Psme1, Prdx2, Mdh1, Gnas, Ap2m1, Pcsk1n, Ccdc80, Hbb-bt, Skp1, LOC100912219, Dapl1, Atp5pb, Nudt11, Prxl2a, Hibadh, Meis2, Cetn2, Cbx6, Sh3bgrl, Map2k1, Serinc3, Ptprr,
Uqcrb, Vapa, Egr1, Aldoa, Rhob, G3bp2, Sostdc1, Epdr1, Bcas2, Matr3, Idh3g, Anxa2, Zcchc18, Vdac3, Uchl1, Usp14, Dnaja1, Rnf146, Uba3, Loxl1, Eif1, Vdac2, H2az2, Sub1, Stx7,
C7h12orf75, Atp6v1d, Ctnna1, Tubb2a, Zfand6, Tbca, Bnip3l, Itm2c, Rab11a, Paip2, Atxn7l3b, Ypel5, Nr1d2, Rbbp7, Dnajc6, Txnip, Sorl1, Dcn, Hmgn2, Asic4, Gpm6a, Ubb, Rbbp4, Mea1, Ociad1,
Capns1, Ndfip1, Hnrnpa0, Sptan1, Ugdh, Cmpk1, Plekhb1, Lamp2, Cfl1, LOC683751, Ndufv2, Tmem176b, Ucp2, Psmb9, Hmgn3, Supt5h, Trappc1, RT1-M3-1, Chgb, Ndufb9, Myh10, Bhlhe41, Agtr1b, Ubl5, Emc2,
Pdap1, Ptma, Gsta4, Fus, Chchd10, Psmb3, Hnrnpc, Tmem130, Pon2, Klhl9, Ran, Psap, Dlk1, Serpinb6a, Polr3k, Ppp2r2b, Fam171b, Hsd17b12, Psmb1, Actg1, Chga, Hnrnph1, Serpini1, Tmx4

Study: GSE4028
